Organism: Homo sapiens
Source: Enrichr library LINCS L1000 Chem Pert
Set type: genes differentially expressed after treatment with a drug or compound
Resource: https://clue.io/

Up-regulated or higher (101):
CALM3 ANKRD6 ZSCAN12 ZYX CASP6 FGFR3 ZZEF1 OXA1L ARHGAP12 HTR3A ACOX2 DEPTOR LHFPL6 POLR1HASP HDC DICER1 ZNF839 BBIP1 LRPAP1 VWA7 ACOX3 BNIP3L CCN2 URI1 CCND2
ZNRF4 GJB1 FNBP1 ZC3H7B BFSP2 ADAMTSL3 CXCL9 CD82 ASAH1 ITGB3BP REG1CP KAT6A FAM131B KLHL21 ZP2 PHGDH ASMTL INPP4B COL4A6 IGFBP1 ANKS1B FER1L4 FHL2 SESN1 CYLD
XPNPEP2 MBNL1 OTOF ATP6V0A2 WASHC3 EDEM3 BSPRY DLGAP1 FAM234B EPS15 ADARB2 PGRMC1 HSPH1 DMTF1 ZRSR2 WSB2 FGA ARSD RBCK1 ABCF1 CCND3 PNKP CCL25 PDE4DIP UBE3B
ZNF84 DNAJC24 ARHGAP33 MFNG ZNF93 PPID ZPBP ZZZ3 ALOX5AP EIF5A LOC220594 CMC2 ZNF586 HNRNPA3 RFC5 DDB2 NR0B1 ADRA2A AHR RHOV WNT7A GUCA1A GAB2 NREP ZNHIT1
ABCA2

Down-regulated or lower (123):
ABHD2, ACHE, ACTL7A, ADCY9, ADGRE3, ADI1, ADM, AKT1, ALDOA, ALG6, ALPG, ANKFY1, APAF1, APBB2, ARG2, ARHGAP1, ARID4B, ARNT2, ASAH1, ATP2A3, ATP5MG, ATP5PD, ATP6V0A1, ATP6V0C, ATP6V0E1,
ATP6V1D, ATRX, BAX, BAZ2A, BCAP29, BCAT1, BCKDHB, BCLAF1, BID, BLCAP, BMAL1, BNC2, BRF2, BTBD7, C2CD2, CACYBP, CALCRL, CALY, CAPN9, CDC25A, CDK4, CDKN2D, CDS2, CHCHD7, CHKB,
CIB2, CLEC1B, CNOT4, COASY, CORO1A, CREB1, CSTF1, CYLD, DIAPH1, DPYD, EFCAB14, EGFL7, EIF3G, ERG28, EVX1, FBP2, FBXO11, FERMT2, FN1, FZD1, GABRG2, GATA3, GJB5, GNAI2, GPER1,
GPR161, H2BC8, HNRNPH2, HOXA5, IDH1, IDH2, IFT122, IFT74, IKBKB, IL17RC, ITGA7, JCHAIN, KARS1, KCNJ13, KCNQ1, KRT31, LHX2, LLPH, MAPK9, ME2, MNAT1, MSH6, NRCAM, NRG1, NUP210,
PAFAH1B1, PDLIM2, PIGB, PIN1, PLOD3, PLS1, PMM2, PPP2R5D, PROS1, PYCR3, RBM23, RETREG2, SGF29, SIGLEC7, SKIC2, SKP1, SMNDC1, TEF, TGFBR2, TMEM230, TRAPPC6A, USP22, VIPAS39

Gene list: CPC014 VCAP 24H-BRD-K07061353-10.0
